Genes Up-Regulated In Expression In Cortex Of 7 D CTCF cKO Mice GSE38673
Homo sapiens, Enrichr library HDSigDB Human 2021

Study: GSE38673
Set type: gene signatures collected for Huntington's disease research
Resource: https://www.hdinhd.org/

Genes (16):
ADCYAP1 BBX CARMIL2 CCDC136 COCH GATA3 HSD3B1 HSD3B2 LRP1B MARS2 MND1 PARP3 PLAGL1 PLCL1 PRKD1 TAF3
